# acetohexamide-1707

Organism: Homo sapiens
Source: Harmonizome dataset CMAP Signatures of Differentially Expressed Genes for Small Molecules
Set type: small molecule perturbation
Association: gene-small molecule associations by differential expression of gene following small molecule perturbation
Measurement: gene expression by microarray

Increased expression (99):
PPP1R3D, NOP16, PIP5K1A, HLA-C, TUBA3C, BTF3P12, HLA-DRB6, MAFF, RPL23AP32, SRC, PLCB1, LIME1, SPG21, CAVIN1, ZBTB1, ARFGEF2, TLR2, GARRE1, ZNF862, ATP11A, JUNB, TRIM2, CEACAM4, KMT2A, WDR59,
G3BP1, IKBKE, STAT5B, TTLL5, SCARB2, GABRB2, TTC23, ETAA1, GPATCH4, GSPT1, SMG7, ZFPL1, ITPR1, EGFR, TADA2A, VIPR2, GPR107, ING1, PPP4R3A, DHX34, PLA2G3, GJC2, CD6, SASH1, PKNOX1,
DNAJC24, ZDHHC11, FMO5, MON2, RUFY3, TAF1C, AAGAB, CD70, KDM4C, POU2F2, WDTC1, HFE, SWAP70, PLA2G4C, UTP18, RPL13P5, SLC4A4, RPGR, FLOT1, ZNF532, DYRK3, RER1, SUPT20H, KCNS1, RPL10,
ZNF639, FMOD, B4GALT6, APOE, SSPN, ZFYVE9, PREX2, TP53I11, SLC22A4, PRKAR1B, SAP30, ALPK1, SEMA4F, TLR5, SSTR5, GOSR2, SLC48A1, RCAN1, ZNF329, F11R, PDK2, PSG1, GLYR1, MYBPC3

Decreased expression (98):
- ABHD18 (abhydrolase domain containing 18)
- AHDC1 (AT-hook DNA binding motif containing 1)
- AMPD2 (adenosine monophosphate deaminase 2)
- ANKRD40 (ankyrin repeat domain 40)
- ARHGAP45 (Rho GTPase activating protein 45)
- ASPSCR1 (ASPSCR1 tether for SLC2A4, UBX domain containing)
- ATAD5 (ATPase family AAA domain containing 5)
- ATP7B (ATPase copper transporting beta)
- BCORL1 (BCL6 corepressor like 1)
- C1QTNF3 (C1q and TNF related 3)
- CAMK1 (calcium/calmodulin dependent protein kinase I)
- CDKL3 (cyclin dependent kinase like 3)
- CIC (capicua transcriptional repressor)
- CIDEB (cell death inducing DFFA like effector b)
- CLCN2 (chloride voltage-gated channel 2)
- CLPB (ClpB family mitochondrial disaggregase)
- CRY2 (cryptochrome circadian regulator 2)
- CSF1R (colony stimulating factor 1 receptor)
- CTAGE9 (CTAGE family member 9)
- DBF4B (DBF4B-CDC7 kinase regulatory subunit)
- DCUN1D2 (defective in cullin neddylation 1 domain containing 2)
- DDX54 (DEAD-box helicase 54)
- DGKD (diacylglycerol kinase delta)
- DNAJA4 (DnaJ heat shock protein family (Hsp40) member A4)
- DNM1 (dynamin 1)
- DRC4 (dynein regulatory complex subunit 4)
- DYSF (dysferlin)
- EEF2KMT (eukaryotic elongation factor 2 lysine methyltransferase)
- ELMO3 (engulfment and cell motility 3)
- ERMAP (erythroblast membrane associated protein (Scianna blood group))
- FAM131A (family with sequence similarity 131 member A)
- FAM204A (family with sequence similarity 204 member A)
- FCHO1 (FCH and mu domain containing endocytic adaptor 1)
- FCHSD2 (FCH and double SH3 domains 2)
- FLRT3 (fibronectin leucine rich transmembrane protein 3)
- FSTL3 (follistatin like 3)
- FURIN (furin, paired basic amino acid cleaving enzyme)
- GAA (alpha glucosidase)
- GNAZ (G protein subunit alpha z)
- GRB7 (growth factor receptor bound protein 7)
- H2AC14 (H2A clustered histone 14)
- HYI (hydroxypyruvate isomerase (putative))
- IDI2-AS1 (IDI2 antisense RNA 1)
- IFI35 (interferon induced protein 35)
- IQSEC2 (IQ motif and Sec7 domain ArfGEF 2)
- IRF2BP1 (interferon regulatory factor 2 binding protein 1)
- KANSL1L (KAT8 regulatory NSL complex subunit 1 like)
- KATNIP (katanin interacting protein)
- KIZ (kizuna centrosomal protein)
- KLHL25 (kelch like family member 25)
- KREMEN2 (kringle containing transmembrane protein 2)
- LAMB3 (laminin subunit beta 3)
- LOC390998
- LRRC61 (leucine rich repeat containing 61)
- MICAL1 (microtubule associated monooxygenase, calponin and LIM domain containing 1)
- MICAL3 (microtubule associated monooxygenase, calponin and LIM domain containing 3)
- MYO1D (myosin ID)
- NDE1 (nudE neurodevelopment protein 1)
- NPIPB15 (nuclear pore complex interacting protein family member B15)
- OAS3 (2'-5'-oligoadenylate synthetase 3)
- OR7E156P (olfactory receptor family 7 subfamily E member 156 pseudogene)
- PCBP4 (poly(rC) binding protein 4)
- PCDHGB5 (protocadherin gamma subfamily B, 5)
- PEX26 (peroxisomal biogenesis factor 26)
- PIGN (phosphatidylinositol glycan anchor biosynthesis class N)
- PIGZ (phosphatidylinositol glycan anchor biosynthesis class Z (Gwada blood group))
- PLEKHB1 (pleckstrin homology domain containing B1)
- POLE (DNA polymerase epsilon, catalytic subunit)
- PPIP5K1 (diphosphoinositol pentakisphosphate kinase 1)
- PTK6 (protein tyrosine kinase 6)
- QTRT1 (queuine tRNA-ribosyltransferase catalytic subunit 1)
- RAB5B (RAB5B, member RAS oncogene family)
- RIN1 (Ras and Rab interactor 1)
- RIPK1 (receptor interacting serine/threonine kinase 1)
- RNF122 (ring finger protein 122)
- RPL10L (ribosomal protein L10 like)
- RSAD1 (radical S-adenosyl methionine domain containing 1)
- SKA1 (spindle and kinetochore associated complex subunit 1)
- SLC12A6 (solute carrier family 12 member 6)
- SLC20A2 (solute carrier family 20 member 2)
- SLC26A2 (solute carrier family 26 member 2)
- SLC4A2 (solute carrier family 4 member 2)
- SMA4
- SNAPC2 (small nuclear RNA activating complex polypeptide 2)
- SYBU (syntabulin)
- SYCP2 (synaptonemal complex protein 2)
- TAOK1 (TAO kinase 1)
- TRAF2 (TNF receptor associated factor 2)
- TRIM25 (tripartite motif containing 25)
- TSPYL2 (TSPY like 2)
- TUBA3D (tubulin alpha 3d)
- UNC119 (unc-119 lipid binding chaperone)
- UTP20 (UTP20 small subunit processome component)
- WDR46 (WD repeat domain 46)
- ZNF365 (zinc finger protein 365)
- ZNF442 (zinc finger protein 442)
- ZNF787 (zinc finger protein 787)
- ZNF816 (zinc finger protein 816)
